CPC013 VCAP 24H-s1175-10.0
Homo sapiens, Enrichr library LINCS L1000 Chem Pert

Set type: genes differentially expressed after treatment with a drug or compound
Resource: https://clue.io/

Up-regulated or higher (84):
CTNNA1, CXCR1, CASKIN2, LRCH1, SLC3A2, MELK, NFIB, SLC29A1, IQGAP1, PLXNB1, FASTKD2, VCAM1, SRPK3, ACTB, ARHGAP25, DTNA, PPP1R12B, CD164, LINC03124, BSPRY, ABCF3, AKT1, ALPK3, DLGAP1, CEP131,
EML3, CREBBP, AMOT, COL5A3, CLN5, KCNK1, PMM2, GATA3, CENPC, SPPL2B, SIKE1, CRYZ, RASA1, SNAPC3, PLXNA1, CRTC3, CDKN2D, HAVCR1, NQO2, NFKB2, SOD2, DDB2, RFPL2, RPL18, HEG1,
RFX1, SLC38A6, SLC22A1, CNTLN, ARHGAP26, SMYD3, SLC35E2A, RIMS2, HSPH1, CRY2, PMAIP1, AQP5, TOP2A, ABHD6, FAS, SRC, PLSCR2, PLXDC1, SSTR3, PLSCR4, CREBZF, CETN1, GRM4, ZNF586, MRM1,
LMO4, RNASEH2A, STK10, CAPN10, BTN3A3, PRDX3, KLHL21, SLC30A10, POP5

Down-regulated or lower (68):
APC2 H2AC4 ATN1 NRIP3 ADAM22 AKAP13 PVR CPEB1 SMNDC1 ERBB3 KXD1 KCNF1 ITCH NPY4R LAMP5 PRKACA KATNA1 GABRG2 EPS8L2 ATP2C1 TRAM2 ARL1 NPHS2 ADRA1A PPP6R1
KLC2 CIAO3 AGK IL16 CD177 CDK2 ARHGEF4 AMD1 GPR85 RRP8 DNAJC9 H2AC6 SKIC2 BCL6 FGF2 CHMP6 KLK13 DOCK9 NPHS1 PCBD1 ATP6V1D ASB9 ACKR1 CASP1 NPR1
CDC45 GUCY1A2 ARID5B GTF2E2 NR2E3 GPX1 DKC1 FOLH1 TPD52L2 ME2 CNOT4 ATP6V1E1 TENT4A FTCD TRIB1 PTK2 RFX5 RAB3GAP2
